# SKOR2

Organism: Homo sapiens
Source: CM4AI KOLF21J CRISPRi Gene Perturbation Atlas, Harmonizome

Up-regulated genes (223):
APPBP2, MAGEE2, CHODL, LMTK2, IRF3, DGKE, DEUP1, CYTH1, POTEJ, C10orf90, AADAT, DNAJC15, FBXO32, TBR1, ZNF614, GID4, OR1R1, GUCY1A1, ERICH4, CETP, B3GNT6, JPH2, CCDC42, TNC, AFM,
LY86, GCSAML, FAM199X, PALMD, ODC1, WNT8B, PLIN1, YWHAE, R3HCC1, SLC8A3, SLC10A1, C9orf85, ZNF475, DDX27, SPAG5, TMPPE, SIAH3, NRROS, KCNJ10, LSM2, HEG1, C1orf162, GFI1B, SLC28A1, ZNF831,
CRB1, EVPL, CFAP157, UHMK1, YPEL4, FOLR2, WNT16, APOBEC3H, PIRT, CLEC20A, TNFRSF10C, SLC44A2, CD38, UROS, CACNG3, TAS2R5, SERPINA10, CAPS, SKOR2, CD68, KATNB1, R3HDML, OR52P1, COL19A1, ALOX15B,
CHAT, DAPP1, SLC26A4, OR2B6, RUFY4, TMPRSS12, GTF2F2, CD46, TMEM45B, RAB35, ADGRG3, DDX49, PPP1R14C, GPM6B, ADAM7, PTAFR, PF4V1, CD86, G6PC1, AP1S2, XRN1, LAMA4, BEST3, IL1A, ELFN2,
GPR141, NPAS4, RASGRP1, FGFBP2, ATP6V0D2, OR1L8, HYI, IHH, PCDHGA12, ERICH6B, ADAM2, ISLR, USP33, PCGF6, GOLGA8O, NUDT21, ACP4, FAM237A, MTIF2, NPC1, IFI27L2, ATP1A4, DYRK3, OR6B1, YJU2B,
BDKRB1, PDIA2, SLC2A11, GNAT3, DGCR6, GIPC3, SCNN1B, ADGRE3, NDRG1, CARNS1, KCNK7, LYNX1, SPAG8, NHERF4, SDR9C7, BRINP2, THEMIS, L3MBTL2, BDKRB2, DKK1, ABHD12B, CLEC4D, IFIT1B, RSPH10B2, ACE2,
CIDEA, KRTAP5-2, APOBEC4, SERPINB5, CXCL1, LYVE1, H1-1, TDRP, DRC5, GRIA2, SIMC1, PCDHAC1, SLC46A1, ARGFX, ZBTB16, C1orf105, ASF1B, PCDHGA4, AMFR, APMAP, MEPCE, MAP7, TCF21, OR2AG1, NPY2R,
GPR160, IL7R, SLCO1C1, ZC3H11C, ST8SIA4, MAP2K1, CAPN9, CXorf65, RPL18A, CSNK2A2IP, POU4F3, FAM20C, ICE1, INHBC, SPAM1, FMO2, UBQLNL, BTBD16, SLC6A2, TMEM232, ZNF350, SPC24, ITIH2, MTNR1B, NPPA,
HRCT1, GRAPL, PDYN, GIMAP4, RFXAP, INSRR, TNS4, UGT1A8, ISM2, ADAM18, MAG, PGAM4, TEX13B, C5orf46, MSX1, FAM86B2, ERAP2, MGAM2, CHRDL2, SMNDC1, AHCTF1, DNM2, ACER1
